BRD-A55756846_EI-148_PC3_6.0_h_10.0_um
Homo sapiens, Harmonizome dataset LINCS L1000 CMAP Signatures of Differentially Expressed Genes for Small Molecules

Set type: small molecule perturbation
Association: gene-small molecule associations by differential expression of gene following small molecule perturbation
Measurement: gene expression by L1000 assay

Increased expression (66):
- IDO1 (indoleamine 2,3-dioxygenase 1)
- DIPK1A (divergent protein kinase domain 1A)
- SHB (SH2 domain containing adaptor protein B)
- VNN1 (vanin 1)
- FOLR1 (folate receptor alpha)
- NEB (nebulin)
- ANXA4 (annexin A4)
- TNNT1 (troponin T1, slow skeletal type)
- PLA2G4A (phospholipase A2 group IVA)
- CRIM1 (cysteine rich transmembrane BMP regulator 1)
- ZBED2 (zinc finger BED-type containing 2)
- DEFA4 (defensin alpha 4)
- NT5E (5'-nucleotidase ecto)
- DENND1B (DENN domain containing 1B)
- LGALS1 (galectin 1)
- XIST (X inactive specific transcript)
- MDK (midkine)
- CADM1 (cell adhesion molecule 1)
- PTPRO (protein tyrosine phosphatase receptor type O)
- NTAN1 (N-terminal asparagine amidase)
- MMP2 (matrix metallopeptidase 2)
- TMSB15A (thymosin beta 15A)
- EIF5A (eukaryotic translation initiation factor 5A)
- FEZ1 (fasciculation and elongation protein zeta 1)
- 1060P11.3
- BEX4 (brain expressed X-linked 4)
- ZNF395 (zinc finger protein 395)
- TF (transferrin)
- MYRF (myelin regulatory factor)
- PTGIS (prostaglandin I2 synthase)
- GREM1 (gremlin 1, DAN family BMP antagonist)
- H1-10 (H1.10 linker histone)
- HLA-DQB1 (major histocompatibility complex, class II, DQ beta 1)
- LYPD1 (LY6/PLAUR domain containing 1)
- FABP4 (fatty acid binding protein 4)
- STON1 (stonin 1)
- PDGFRA (platelet derived growth factor receptor alpha)
- PPOX (protoporphyrinogen oxidase)
- ZFPM2 (zinc finger protein, FOG family member 2)
- CASP10 (caspase 10)
- CD40 (CD40 molecule)
- THBS1 (thrombospondin 1)
- CD200 (CD200 molecule)
- ITM2C (integral membrane protein 2C)
- FSD1 (fibronectin type III and SPRY domain containing 1)
- GRB7 (growth factor receptor bound protein 7)
- FHL1 (four and a half LIM domains 1)
- HIC2 (HIC ZBTB transcriptional repressor 2)
- BGN (biglycan)
- PEG10 (paternally expressed 10)
- CD24 (CD24 molecule)
- FKBP4 (FKBP prolyl isomerase 4)
- MT1E (metallothionein 1E)
- RPS6KA2 (ribosomal protein S6 kinase A2)
- ALOX15B (arachidonate 15-lipoxygenase type B)
- COL11A1 (collagen type XI alpha 1 chain)
- MT1F (metallothionein 1F)
- CAV1 (caveolin 1)
- DPYSL3 (dihydropyrimidinase like 3)
- CPE (carboxypeptidase E)
- RNASE1 (ribonuclease A family member 1, pancreatic)
- PEG3 (paternally expressed 3)
- INAVA (innate immunity activator)
- FST (follistatin)
- ARL4C (ARF like GTPase 4C)
- GSDMB (gasdermin B)

Decreased expression (56):
ACSL1 AKAP13 AMACR ATP1B1 ATP6V1B2 CD81 CD99 CDC123 CHL1 CLIC4 CXCL8 DDX3Y DNAJC12 DST EGFR EIF1AY ETV1 F3 FZD7 GSTA4 HOXC10 HOXC6 IGFBP4 INPP5A INTS3
KRT15 LRIG1 LTF MAF MED1 MGP MYO6 NAMPT NR2F2 NRN1 OAS1 PHACTR2 PITRM1 PLAGL1 PPIC PURA RPP40 S100A11 S100A2 SELENOP SFN SLC19A2 SORD TBC1D4 TFF1
TGFBI TMEM47 TNC TXNDC9 UAP1 UBL3
